# AD-72-MJ27_0.1uM

Organism: Homo sapiens
Source: Harmonizome dataset NIBR DRUG-seq U2OS MoA Box Gene Expression Profiles
Set type: drug perturbation
Association: gene-drug perturbation associations by differential expression of gene following drug perturbation
Measurement: gene expression by RNA-seq

Dose=0.1uM, Thalidomide, Angiogenesis Inhibitors;TNF-alpha Production Inhibitors;DDB1-CRBN modulator targeting TNF, CRBN (Novartis, 5426)

Increased expression (13):
SPCS1, RPL15, MYL2, RPS18, COPS8, RPS16, NAA10, VAPA, PAXX, RPS27, C19orf33, RPS28, ELOB

Decreased expression (6):
- HSPH1 (heat shock protein family H (Hsp110) member 1)
- PILRA (paired immunoglobin like type 2 receptor alpha)
- BCL7B (BAF chromatin remodeling complex subunit BCL7B)
- SELENOF (selenoprotein F)
- MTAP (methylthioadenosine phosphorylase)
- KANSL1 (KAT8 regulatory NSL complex subunit 1)

Link: https://pubchem.ncbi.nlm.nih.gov/compound/5426
